Organism: Homo sapiens
Source: Harmonizome dataset CMAP Signatures of Differentially Expressed Genes for Small Molecules
Set type: small molecule perturbation
Association: gene-small molecule associations by differential expression of gene following small molecule perturbation
Measurement: gene expression by microarray

Increased expression (99):
CD36, SFI1, CYP2B7P, PRMT2IP, ICOSLG, SLC30A3, TNFRSF10B, TLN2, FGF12, SPOCK2, COX4I1, ABCC3, PLAT, TNFRSF11A, ADAM12, DRD1, UPF3A, PLK3, TP53I11, CLCN7, FLT4, PPP5C, GNB5, GUK1, WHRN,
APC, SP100, PDK4, RUSC2, HIVEP3, GSPT1, RTEL1, SH2D3A, KBTBD11, TSPAN9, OLFM1, DGKQ, FBXW4P1, KCNN1, DOK5, TRMT44, RPA4, CBFA2T2, EIF5A2, BHMT2, NHERF2, TSBP1, TUBA3C, MED9, PER1,
RUNX1, TRIM2, TRAK1, POFUT1, NOTCH4, BAHCC1, IFI27, ZSWIM1, ADARB1, IFI6, SFRP4, FSCN3, S100A13, CD6, SYNDIG1, CRIP1, APBB2, NSD3, ZNF493, CXCR4, CORO7, NT5DC3, C19orf73, FRMD4B, MUL1,
TTC9, N4BP1, SRSF7, H3C7, AIF1, BIN1, CHN2, ALOXE3, ADH1B, EFNB3, PIM2, BORCS6, NF1, GCNT1, STAG3L4, ZNF440, PRKCE, PIK3CD, ASPH, C1orf54, FLOT1, TPMT, CAVIN1, WDTC1

Decreased expression (97):
ABHD4, ADAP1, ADCY6, ANKFY1, AP4M1, APOD, ARPIN, ARRB2, ATP8B2, BMP4, BRINP2, BTF3P12, CAPG, CBX8, CCDC9, CDK20, CENPO, CENPT, CEP170B, CES3, CNNM4, CORT, CWF19L1, CYP26A1, CYP2R1,
DOCK1, EEF2KMT, EFHD2, ENTPD5, EXO5, F2R, FBRS, FBXL15, FBXO31, GABRB2, GCHFR, GLS2, GNG4, GNL1, GRTP1, GSTT4, GTF3C5, H4C4, HELZ, HNRNPA3P1, IGSF1, IL17RA, INCENP, IRF2BP1, ITGA3,
KCNF1, KIAA0894, KLF7, KLK6, KREMEN2, LAMA3, MDM4, MGC12488, MMP3, MRPS18C, MTERF4, NIPAL2, OPA3, PADI1, PCBP4, PCDHA6, PCSK7, PLEKHA2, PLEKHO1, PLEKHS1, PYCR3, RHBDF2, SIX1, SLIT2, SNAPC2,
SOX12, SPHK1, STRA6, SYTL2, TAB1, TCHH, TCTN2, TOLLIP, TRAF2, TRMT2A, TWSG1, USB1, VASH2, VGF, VPS33A, WDR19, ZBTB44, ZNF205, ZNF428, ZNF446, ZNF516, ZNF669

Set: acetylsalicylic acid-5201
